# CRCGN016_MCF10A.TP53.M_24H:M09

Organism: Homo sapiens
Source: Harmonizome dataset Carcinogenome Chemical Perturbation Carcinogenicity Signatures
Set type: small molecule perturbation
Association: gene-small molecule perturbation associations by differential expression of gene following small molecule perturbation
Measurement: gene expression by L1000 assay

beta testosterone 11.03 um perturbation at 24 h in MCF10A.TP53.M (Carcinogenome)

Increased expression (193):
MEF2C, MYLK, PPARG, ABCC5, WIF1, ACTG2, KDM5D, IGHMBP2, COMP, BACE2, EIF1AY, SQOR, OGN, MMP1, PEX11A, SYNPO2L, MAST2, FSCN3, MYL1, USP9Y, IL17B, TNNI1, MYF6, DDX3Y, ACTN2,
SMPX, SPARCL1, MYH3, ADAM30, ZFPM2, TNNC2, TPM3, ATP1B4, KRT76, MYBPC1, BNC2, MYL11, MYOZ2, BICRAL, TDRD1, RFPL2, SOX5, UTY, CASQ2, DLK1, CATSPERG, MS4A5, ZNF135, TNNT3, AKAP4,
SLN, FGFR4, HRC, RFPL3, DUSP13A, ODF1, CASP2, NCALD, RBMY1J, ZNF532, CASQ1, MYL2, MROH7, MYL3, OR5I1, ZFY, A2M, CLDND1, SUMF2, NOVA1, CAV3, KLHL41, FMO1, KERA, CKM,
DDR2, CSRP3, COL14A1, EGFL6, SPATA31A3, DPY19L1, BRDT, TNMD, ACSBG2, COL5A2, TRDN, SHCBP1L, ACTA1, CYLC2, DHRS2, ELF5, TNNI2, PKIA, SLC24A4, ZPBP, GABRA4, GJA1, PCDH17, LDHAL6B, MYL4,
GK2, ZNF267, PYGM, PLSCR2, MYBPH, SYNM, TBK1, TULP2, PRRX1, MFF, TAS2R8, PARM1, SNTB2, NID2, DOCK3, DAZ2, APOBEC2, KRT36, HIGD1B, CDKAL1, DBI, DNASE2B, CCL11, EIF3J, ANKRD7,
ATP2A1, ZNF280B, ITGB1BP2, PTGER2, GPR22, PDLIM3, NMBR, UBXN8, SMAD3, CADM1, SPIN2B, EFHD1, ADAMTS9, AOC2, COL15A1, MB, ANK2, ASIC2, COL11A1, NEB, GRIN2B, ACRV1, HTR1F, CNKSR2, ROPN1B,
TFDP3, SLC6A5, LDHC, PDGFC, MYH2, IGFBP5, CSRNP3, ACKR2, ZFR2, MAPK10, GSG1, TRAPPC11, NOL10, KHDRBS2, IL36A, IL3, PCDHB3, DDX43, MYH8, PPP1R3A, TTLL7, H2BC14, CAMK1G, TCP11, ZNF804A,
EEF1AKMT3, PLAC1, PRDM11, SSPN, DDX4, ALDH7A1, ARHGAP6, HSFX2, ITPR1, SRPK3, WDR7, DCSTAMP, SCRG1, BET1, MYOZ1, ARHGAP29, KIF17, NPY5R

Decreased expression (67):
KIF14 OXA1L CCNB1 CLTB SLC5A6 TNIP1 RPIA PFN1 CRK HMG20B GRWD1 TUBA4A SMC1A HMGCR FZD2 RPS6KB2 SLC35C1 DYNLT3 ASPM PLCB3 UBA1 NAA10 SLC25A6 NUAK2 PAFAH1B3
PSMB5 FSTL3 CHMP7 GPS1 ETFB DUS1L HGS GADD45GIP1 ARFIP2 TKT SEPTIN6 DECR2 GFUS GRN VPS11 SIGIRR CEBPB MRPL12 RAB3A NHP2 TWF2 PNKP HSPB1 TMEM115 TTC31
AP2S1 DDIT4 NFKBIA STUB1 ADIPOR1 MPST DOLK SEC61A1 ZRSR2 ABCF3 FOXD1 ZNF219 SREK1 PGAP6 BLCAP ADGRE5 ESRRA
